# doxorubicin 10hrs GSE24065 mcf7:490

Organism: Homo sapiens
Source: Enrichr library MCF7 Perturbations from GEO
Set type: genes differentially expressed in MCF7 cells after a perturbation
Resource: http://www.ncbi.nlm.nih.gov/geo/

Up-regulated or higher (303):
ABCG4, ABHD3, ABTB2, ACTA1, ACTA2, ADA, ADRB2, AEN, AHNAK2, AMIGO3, AMPD3, ANK1, AOC3, APOBEC3H, ARC, ARG2, ASF1B, ASPRV1, ATF3, AVIL, BTG2, C12orf60, C17orf67, C19orf18, C3AR1,
C8G, CABP1, CABYR, CACNA1E, CARNS1, CCDC3, CCDC71L, CCM2L, CCN2, CCNP, CDC42EP3, CDKN1A, CDKN1C, CELF6, CEP104, CFAP184, CHRNA3, CHST6, CLCN2, COQ10A, CPEB4, CSRNP2, CSRP2, CTAG1A, CTSV,
CXCL12, CXCR4, CYP1B1, DDB2, DDIT4L, DEDD2, DHDH, DHRS2, DHRS3, DIO3, DOCK9-DT, DPYSL4, DRAXIN, DRC10, DSCAML1, DUSP5, E2F7, EFCAB10, EFNB1, EGLN3, EGR1, EGR2, EI24, EOMES, EPHA2,
EPHA4, EPHX1, ERICH5, ERO1B, ETV7, FAM209A, FAM222A, FAM78A, FAM90A1, FAS, FBXO22, FDXR, FES, FGF18, FLJ13224, FOS, FOSL1, FOXC1, FSCN1, FZD5, FZD8, FZD9, GADD45A, GADD45B, GARIN1B,
GBX2, GDF15, GFRA2, GINS4, GJB2, GLIPR2, GLS, GLS2, GNMT, GPR155, GPR87, GRIN2C, GTF2B, H3C14, HBEGF, HES6, HNRNPM, HOXC13-AS, HOXD1, HOXD8, HSPA4L, IFI27, IKBIP, IL17RA, IL17RB,
INKA2, INPP1, INPP5D, INSM2, INSYN1, INSYN2A, IRF1, IRX2, ISM1, JAG1, JSRP1, KBTBD8, KCNB1, KCNE2, KCNS1, KCTD1, KCTD13, KCTD5, KDM7A, KDM7A-DT, KLHL15, L3MBTL3, LACC1, LAMP3, LASP1NB,
LCT, LIMK2, LINC00324, LOC100129572, LOC100133091, LOC157562, LOC284242, LOC399815, LOC554207, LOC646626, LOC646976, LOC649294, LOC727916, LOXL1, LRCOL1, LRRC17, LRRC3, LRRN1, LSMEM1, MAFB, MAFF, MARCHF8, MED14OS, MGARP, MIA,
MLLT11, MOP-1, MORC4, MRAS, MSX1, MXD4, NAA38, NANOS1, NCF1, NETO2, NFKBIE, NOTCH1, NOXO1, NPL, NPPC, NPTX1, NR4A2, NTN1, NTN4, NUDT9P1, NUTM2A, NXF1, ODC1, PCDH19, PCNA,
PDE2A, PHYH, PIM2, PLEKHO2, PLK3, PMAIP1, PNP, PNPLA3, POLH, POLR2A, POU3F1, PPP1R14C, PRDM15, PRICKLE2, PRKX, PTP4A1, PTPRH, RAB37, RARRES2, RASL11A, RASSF10, RASSF4, RBAK-RBAKDN, RBM38, RBMY2EP,
RBPMS2, RCBTB2, RDH10, RGCC, RGMA, RGS16, RGS2, RGS20, RNF122, RNF157-AS1, RNF166, ROPN1L, RPS27L, RTL5, SCN4B, SEC14L2, SERINC5, SERPINC1, SERPINE2, SERPINI1, SESN1, SESN2, SGK1, SIRPA, SIX2,
SLC16A9, SLC25A41, SLC5A3, SLC6A10P, SLC6A8, SLIRP-OT1, SLIT2, SMAD5-AS1, SMPD3, SMTNL2, SNAI1, SNX22, SOX9, SPATA18, SPHK1, SRD5A3-AS1, STOM, SYNM, TAP1, TENT5A, TEX14, TGFA, THBD, TIGAR, TLCD1,
TMEM158, TMEM71, TNFAIP2, TNFAIP8, TNFRSF10A, TNFRSF10B, TNFRSF10C, TP53I3, TP53INP1, TRAF3IP2-AS1, TSPOAP1-AS1, TSSK4, TYMSOS, UBE3B, ULBP2, UNC5B, UNC5B-AS1, VWCE, WNT4, WNT5B, XPC, ZCCHC24, ZFP2, ZMAT3, ZNF280A,
ZNF473CR, ZNF79, ZSWIM6

Down-regulated or lower (297):
EID2B MX1 SRSF6 DAPP1 ZFP1 FILIP1L KBTBD7 SLC66A1LP FLJ36840 HOXB6 MIR924HG CNGB3 RNF43 SLC16A5 NRF1 HOXA7 ZSCAN20 CENPA DYNC2I1 E2F8 RANBP6 PLK1 TNFRSF11B ETFBKMT NEK2
ARMCX1 SGPP2 HCG4 ZNF165 PPP1R3B MIR210HG POLR1B LPAR5 SLC25A12 CENPF ZNF112 ZNF839 TIPIN CDCA7 BKGD NXPH1 NFE2 LHX4 CFAP45 CCSER1 CEP72 STON1 KCNK5 RPGRIP1L TTC5
CCDC138 DYRK3 CKAP2L PPP1R3C FRY MIR503HG ATP6AP1L RHOBTB2 ZNF19 LOC100419583 ZNF280D TICRR ZNF624 CCDC9B DLGAP5 GTF2H2C_2 YEATS4 CUTC KIF20B WDR35 ZNF484 ODAPH LOC401021 PLEKHG2 TTLL4
EFCAB7 PYROXD1 B3GNT5 HLF RNF144B LOC101927746 ANKRD34A C2CD4C ZNF180 MIR29B2CHG UTP18 NCAPH GBP3 GCNT1 FAAP24 ZNF691 MISO1 RNF214 PACSIN1 VGLL1 MBD5 SLX4 ARHGAP11A GNB1L TMC5
ADAT2 ZNF879 NECTIN4 ANKRD22 PDE4A KIF15 CCDC71 PHF14 LINC00659 BRME1 SPC25 BANK1 SLC24A1 TNFRSF12A GEMIN7 TARS2 PWWP3B AFAP1L2 NDC80 MISP NOD1 ZFP69B ZMYND8 C5orf34 HPDL
PRRT3 BUB1B IL20 NRDE2 SH3TC1 KCTD20 ODAD4 COMMD2 ANKEF1 PROC KIF18A ASB13 PKP1 SRSF3 LOC100129781 SALL2 DEPDC1 SAMD13 CENPE C17orf75 TGM1 AP5S1 RAB27B ZMYM1 TXLNB
SRARP SOCS2 JDP2 GPX8 TBC1D25 TTK BORA RIOX2 PLEKHS1 PATZ1 ZNF639 ERCC6L TMEM184A CCDC9 SLC52A3 KPNA5 ZNF285 PARP2 SALL4 CENPI CCDC127 ENPP5 KRT7 RAD54L2 KIF14
PIM1 PCDHGA3 RRP1B CDO1 PHOSPHO2-KLHL23 PIGA PSCA MIR9-2HG KIF20A HNRNPDL IL20RB ZSWIM1 MCF2L-AS1 FAM225A DCLRE1A TCHP RFXAP ZFP36L2 JAKMIP1 DHODH LOC100289230 PSRC1 ZNF70 GTF2IRD1 DKK1
KIF18B SH3TC2 HSF2BP ZNF284 GPATCH11 POU2F3 DNAAF4 LOC284561 ZNF664-FAM101A GEMIN2 ZNF438 RHOB GSC INHBA BUB1 ZNF184 ID1 DEMA1 ACKR3 TMEM177 C1orf216 ANLN LOC100287166 DUBR CCNA2
TPRG1 ZNRF2P1 ZNF227 LRP8 PALM3 CCDC87 ZBTB4 LINC00689 MOB3A MTRFR LOC100287590 NEIL3 FRK SKA1 TGFB2 LOC100130417 DOCK1 ST3GAL5 TP63 TMEM147-AS1 PRSS16 ANKRD35 DOK7 FBXO4 TRIM6
C12orf42 NAP1L2 HOXC12 ZBTB3 BRIP1 LOC728705 MAB21L4 FAM218A SLITRK6 LOC389834 BLM C2orf15 FAM226A NOSTRIN RGS17 NMRAL2P LOC728743 BCL3 WDR76 CYP26B1 PPEF1 TSEN2 HCAR1 ZNF233 SASS6
CEP57L1 SLC25A21-AS1 PGCKA1 ALOX12P2 OAS1 LOC100288846 GPER1 DIRAS1 CCDC83 GIMAP2 TUBAL3 LOC100270746 KNSTRN PCDHB16 TBC1D30 AGAP2 FAM221A NCF2 TIPE1 MFSD6L BOLA3-DT CDYL2

Study: GSE24065
